Gene set: K562 AMINOGLUTETHIMIDE 100NM 24H
Species: Homo sapiens
Database: Enrichr library Sciplex Drug Perturbation Signatures 2025
Set type: genes differentially expressed after treatment with a drug or compound
Resource: https://jaspar.elixir.no/

Up-regulated or higher (498):
METAP1D, ADAM28, CDT1, TXNDC11, ARFGEF1, SQSTM1, PITRM1, DPH6, ZNF431, PIAS1, SH3BGRL3, UBE3A, RPL11, ACYP2, EMSY, ZFAND3, ZNF33A, CEBPZ, VPS9D1, TXNRD2, ARHGAP42, OGA, GABRE, RHOBTB3, STX6,
ARHGAP12, CPEB4, SLC39A11, LSR, SMC5, NR2F2, CCNY, SRRM1, TOX4, WAC, RAD52, UBTF, DNAJB14, CLIC1, ST3GAL3, MAN1A1, MARCHF6, BMAL2, KIAA0513, ATP2B4, MAPK1, ORC3, RSRC1, GCN1, BAZ2B,
TBK1, ERC1, CHD4, CDK12, ZNF100, ST6GAL1, ADARB1, ADAMTS6, BTBD7, KIF5B, EIF3I, RPL27, PPP1CC, RAB1A, GPATCH8, BBX, ALDH1A2, GOLM2, XRRA1, SOX6, GALNT11, VWA8, HBG2, SAMTOR, DYNC1LI2,
JARID2, FKBP14, XRCC6, OXCT1, ANO6, ST3GAL2, GATAD1, SNX29, MFAP3, CEP104, INVS, GTF2H3, PLEKHM2, NARS2, DPEP2, ETV1, TNRC18, HS2ST1, EIF4G3, CMIP, GATAD2B, TPK1, SERPINB9, SLC44A5, NUP155,
CENPE, ERBIN, LTBP1, TBL1X, MARCHF3, ZNF3, RILPL1, DHDDS, ATRX, DCAF5, IMMP2L, VPS13C, ELOVL6, OTUD4, P4HA1, EIF4G1, SPG11, INSR, STAT3, SORBS1, PACSIN2, YLPM1, CSTF3, UBR3, FNBP1,
FAF2, RAB6A, EHD1, PPP1R12B, ATP5F1A, CCDC6, LYL1, ACVR1, ARID1B, PHGDH, GAB2, NQO2, CLCN3, ZNF236, NUP133, RRM1, ZKSCAN1, TMEM131, POTEF, ARG2, HERC4, NUCB1, MACROD1, ITGB3BP, OSBPL9,
NBEAL1, REPS1, P2RX1, MED13, JMJD1C, SUPT16H, RSL1D1, PRKCI, HUWE1, CD81, ZMYM4, TRIM24, DIAPH1, SMAP2, COPB2, FGGY, CRADD, TGFBR1, MXI1, RPL23, UBE2E3, PUM1, RBX1, PTPN4, GIPC1,
MIDEAS, TNPO3, HBG1, ABCC4, STRBP, RERE, SKA2, LONP1, HSPA5, PRKCB, GCFC2, DCUN1D4, KNL1, AKAP12, TMEM156, GON4L, ANKRD12, HYOU1, HIC2, DBT, TAF12, UQCRH, PCDH9, RPL13A, SPATS2,
STIM1, SEC63, QPRT, KLHL8, ACTN1, FBXL20, POLE, RAB8B, HDAC7, PPIB, SARS2, SRGN, PRDM2, GPAT3, EXOC6B, SEL1L, KDM6A, GANAB, RAB3GAP1, THRB, CDK5RAP2, MZF1, SRGAP2, KAT8, AFDN,
THADA, CTSC, ATP13A3, GTF2H1, ZNF496, CLNS1A, CAND1, CCT5, DHX37, MPHOSPH9, KPNA6, MICAL2, ANKRD11, TANK, RPS6KA1, FBXO42, NUP210, SLC38A10, SSBP2, FTH1, NPC1, ARL15, UBE3C, GPBP1, CIZ1,
RRP36, GATA2, HBA2, PBRM1, PSMB5, LMNA, UBE2H, ATP11B, DOCK9, CCT2, DOCK8, WDR11, TMEM165, ENSA, SLC3A2, GBE1, SRPK2, ATP2A3, HNRNPD, CDC73, IQGAP2, ADGRB3, MFSD12, KLHL20, PPP1R3A,
MTHFD1, FBXL13, ESYT1, MAP3K7, RAP1A, RUNX1, CCDC125, C5AR1, GABPB2, SLC35E1, TAC4, RAD51B, ACTR3C, ABTB2, PRIM1, UBR5, TNIK, SSR2, CCND3, TMEM87A, HIPK2, MPG, BCAS3, FGD6, ZNF292,
MAP4K3, PSMB2, SSH2, THOC1, RBL1, AIRIM, SLC7A11, DYNC2I1, CHPF, CAVIN1, HNRNPU, GALK2, RPL34, BTBD9, PPA1, PHIP, KIF2A, RSRP1, BTBD1, RUFY2, PAPOLA, ZC3HAV1, TBCK, SMG6, RAB11FIP1,
FAM120A, NUP107, NUP160, TOP2B, ZNF146, CIP2A, CPSF4, ACER3, HERC2, LAMP2, CEP192, PPP6R2, TPR, ABCC1, EXOC4, RHBDD1, BAZ2A, SRP54, DCAF6, ANKS1A, HYCC1, IP6K1, TRMT2B, STK40, UBA2,
CTSD, BLTP1, FAU, SLMAP, PPP1R14B, MCF2L2, ARHGAP25, VEPH1, ATP1A4, BSG, MTHFD1L, KIF20B, EDEM3, PHF14, MICAL3, RCOR1, RSU1, ERC2, RPL37, CAMKMT, OCIAD1, CPPED1, FGF13, GART, TADA1,
ARHGAP15, NUDCD3, RBM41, CHIC2, CDK6, ERLEC1, ATP6V1C1, ABHD3, NPIPB4, CCDC82, CEP85L, RBBP6, EGF, ACTN4, RUFY1, ST8SIA6, CERK, STAT5A, PSPH, ANGPT1, MYO1D, XPO7, RTN4, DPY19L1, FAM13A,
ELP2, CD151, CNOT4, H1-10, TPI1, EDC3, EP300, HMGN1, ZNF611, GNPDA1, AIG1, RBMX, SETD5, ZNF638, GTF2IRD2B, TANGO6, PLEKHA5, EAPP, CTNNA1, RPS4X, PRKAR2B, RASA3, RAP1B, ADGRV1, NFIA,
GAPVD1, KDM2B, PNISR, INTS10, MAP4K4, AZIN1, MED13L, GRB10, PROC, COPA, DNAJC1, NAMPT, KLC1, CCT3, POLR1B, COX20, EEA1, R3HCC1L, ATP5MC3, UBC, TTC28, PKN1, CPED1, IL12RB2, MACF1,
ARHGEF6, DLGAP5, ANK3, PTH2R, IGF2BP1, ARHGAP6, SLC25A37, EXOC6, RORA, PSPC1, NF1, RSL24D1, ANTXR2, BRWD1, XPO4, TPST2, CAMSAP1, EPB41, IARS1, MARK3, DCHS2, PTP4A2, ARHGEF12, SORT1, TCF12,
SEPTIN6, PARD3B, LDHD, NETO2, RLF, RBM26, TRAK2, ADH5, BRD3, DDX17, ZNF106, KIAA1958, NMT2, DYNC1H1, CHD6, ATM, ZBTB7A, SAMD4A, LIMS1, CLSPN, GTF2F1, ADAM17, KANSL3

Down-regulated or lower (498):
ABHD2, ABI1, ABL1, ABO, ACTR3B, ADAMTS3, ADAT2, ADCY7, ADIPOR2, AFF1, AGAP1, AHCYL2, AHI1, ALDH1A1, AMBRA1, AMMECR1, ANKRD28, ANLN, ANXA1, APOO, APRT, ARHGAP11B, ARHGAP21, ARHGAP24, ARHGEF7,
ARID2, ARL6IP6, ASAP1, ASH1L, ASPH, ASPM, ASXL1, ATG7, ATP2A2, ATP5MJ, ATXN2, BCL2L13, BCOR, BCR, BICRAL, BIN3, BIRC6, BMPR1A, BPTF, BRI3BP, BRIP1, BRIX1, CA8, CALN1, CAPN7,
CBFA2T3, CCDC12, CCDC18, CCDC57, CCM2, CCNF, CCNI, CCT4, CCT6A, CD2AP, CDC27, CDC42BPA, CDK17, CDK8, CEMIP2, CEP170, CEP295, CEP350, CEP85, CERS6, CFH, CHCHD3, CHD9, CLASP2, CLCN7,
CLIC2, CLPTM1, CNKSR3, CNOT1, CNTNAP2, COASY, COG5, COPB1, CORO2A, COX4I1, CRKL, CRTC3, CSE1L, CTDSPL2, CTNNBIP1, CUTA, CUX1, DAND5, DAPK1, DCBLD2, DCP2, DDX56, DENND1A, DENND5A, DGCR2,
DIDO1, DIP2A, DLGAP3, DLK1, DNAAF9, DNAJB6, DNAJC2, DNAJC9, DPY19L3, DSCAM, DSTYK, DTNBP1, DYRK3, EEF2, EFTUD2, EHBP1, EIF2S3, EIF4B, EIF4E, EIF5B, ELAVL1, ELOVL5, ELP4, ELP6, ENO1,
ENOX2, EPS15, ERGIC1, EVL, FAM135A, FAM222B, FASTKD1, FBXO17, FBXO28, FDFT1, FDPS, FER, FKBP5, FLNA, FNDC3B, FNIP2, FOXP1, FZR1, GABRG3, GAK, GALNT15, GAPDH, GFPT1, GLYR1, GMDS,
GMPR, GNB1, GNPTAB, GPHN, GRB2, GSK3B, GSPT1, GSR, GTF2I, GTF3C5, GULP1, H2AC6, H3C4, HADHB, HCFC1, HECTD1, HIBADH, HIVEP1, HMGCL, HNRNPF, HP1BP3, HSPA9, HSPB1, IDE, IDI1,
IGF2BP2, IGF2BP3, INO80, INO80D, INPP4A, INSIG1, INTS1, ITCH, KANSL1, KAT6B, KDM2A, KDM5B, KHDC4, KHDRBS1, KIAA1586, KIF13A, KIF24, KLHDC10, KLHL36, KMT2A, KMT2C, KNTC1, KPNA3, KRT18, KYAT3,
LARP4, LARP4B, LASP1, LBR, LCLAT1, LDLR, LIMD1, LIN28B, LOC112694756, LPIN1, LRIF1, LRP8, LRPPRC, LRRFIP2, LSG1, MACROH2A1, MAML2, MANBA, MAP3K2, MAP3K5, MAP4, MAPK8, MAST2, MCCC1, MED15,
MIS18BP1, MKI67, MLXIP, MON2, MORF4L2, MRPL13, MRPS27, MSH3, MSI2, MSN, MTCH2, MTCL2, MTHFR, MTMR14, MTMR9, MTOR, MTR, MTREX, MUSK, MVD, MYO1E, MYSM1, NAA25, NAA35, NAP1L1,
NAV1, NCALD, NCAM2, NCAPG2, NCOA3, NDUFAF6, NDUFB9, NEK1, NF2, NFE2, NFX1, NLK, NLN, NMT1, NMU, NOP56, NPLOC4, NR3C1, NRDC, NSMCE2, NSUN6, NT5DC1, NUFIP2, OLA1, OPA3,
OSBP, OSBPL8, OSTC, OTUD7B, P4HB, PARD3, PARK7, PBK, PCCA, PCM1, PDIA3, PDLIM5, PEX6, PHC3, PHF21A, PIBF1, PICALM, PIEZO1, PIK3C2A, PIK3CB, PIP5K1B, PKM, PKN2, PLA2G12A, PLCD1,
PLCL1, PLD3, PNKD, POLE2, POLR3A, PPARD, PPHLN1, PPIP5K1, PPIP5K2, PPM1F, PPM1G, PPP2R2A, PPP2R5A, PPP2R5E, PPP6R3, PRKAA1, PRKCA, PRKDC, PRRC2A, PRRC2B, PSEN1, PSMA1, PSMD5, PSMD8, PSME4,
PTBP2, PTGES2, PTK2, PTPRJ, PTPRS, RAB3GAP2, RABGAP1L, RAD23B, RANBP9, RASSF3, RBBP4, RBM15, RBM19, RBM25, RBM28, RBM6, RC3H1, RCL1, RDX, REEP3, RESF1, RFWD3, RICTOR, RNASEH2B, RNF115,
RNF216, ROCK1, RPAP2, RPL27A, RPLP0, RPLP2, RPN2, RPS15, RPS18, RPS19, RPS2, RPS5, RPS7, RREB1, RSBN1L, RTN3, RYBP, RYK, SAMD1, SCAI, SCAMP4, SCARB1, SCART1, SCD, SCFD2,
SCN9A, SEC11A, SEC31A, SEMA3A, SENP5, SENP7, SERF2, SETD2, SF3B3, SFPQ, SFXN1, SH3BP5, SHPRH, SLC16A1, SLC1A5, SLC20A2, SLC25A13, SLC25A2, SLC25A21, SLC25A3, SLC37A3, SLCO2B1, SMAD2, SMARCA4, SMYD3,
SND1, SPC25, SPCS3, SPRED2, SPTLC2, SRRM2, SRSF10, SS18, STARD3, STARD8, STAT5B, STON2, STRN3, SUCLG2, SUPT3H, TAOK1, TAOK3, TASOR2, TBC1D5, TCAIM, TEC, TET1, TFCP2, TFDP1, TFR2,
TFRC, TGFBR3, TIMP1, TLK2, TM9SF4, TMED10, TMEM120B, TMEM131L, TMEM209, TMOD3, TNRC6B, TOGARAM1, TOMM20, TPX2, TRAPPC10, TRAPPC9, TRIM33, TSC22D2, TTC21B, TTC3, TTC7B, TTLL10, TUBB, TUBD1, TYW1,
UBAC1, UBAP2, UBE2R2, UBE4B, UBL4A, UBXN7, UIMC1, UQCRC1, URB1, UROD, USF3, USP15, USP32, USP45, USP47, USP54, USP9X, UTRN, VDAC2, VHL, VMP1, VPS13B, VPS39, WDFY1, WDR82,
WTAP, XKR3, XPO5, XPR1, XRCC2, XYLB, YAF2, YDJC, YES1, YIF1B, YTHDC2, ZBTB11, ZCCHC7, ZDHHC14, ZEB2, ZFPM2, ZNF280B, ZNF394, ZNF562, ZNF592, ZNF804A, ZRANB3, ZYG11B
